Organism: Homo sapiens
Source: Enrichr library LINCS L1000 Chem Pert
Set type: genes differentially expressed after treatment with a drug or compound
Resource: https://clue.io/

Up-regulated or higher (51):
- ACTL7A (actin like 7A)
- ARHGAP19 (Rho GTPase activating protein 19)
- ATOSB (atos homolog B)
- CBLL1 (Cbl proto-oncogene like 1)
- CCND2 (cyclin D2)
- CCP110 (centriolar coiled-coil protein 110)
- COL4A3 (collagen type IV alpha 3 chain)
- CRAT (carnitine O-acetyltransferase)
- DCAF11 (DDB1 and CUL4 associated factor 11)
- DECR2 (2,4-dienoyl-CoA reductase 2)
- DOCK6 (dedicator of cytokinesis 6)
- DYNC1LI2 (dynein cytoplasmic 1 light intermediate chain 2)
- EPS15 (epidermal growth factor receptor pathway substrate 15)
- GNAT1 (G protein subunit alpha transducin 1)
- HTR5A (5-hydroxytryptamine receptor 5A)
- HUNK (hormonally up-regulated Neu-associated kinase)
- HUS1 (HUS1 checkpoint clamp component)
- ID4 (inhibitor of DNA binding 4)
- IFT81 (intraflagellar transport 81)
- IGHMBP2 (immunoglobulin mu DNA binding protein 2)
- IL17RC (interleukin 17 receptor C)
- INVS (inversin)
- ITCH (itchy E3 ubiquitin protein ligase)
- ITGA2B (integrin subunit alpha 2b)
- JAK2 (Janus kinase 2)
- KCNMA1 (potassium calcium-activated channel subfamily M alpha 1)
- KDM4A (lysine demethylase 4A)
- KDM4C (lysine demethylase 4C)
- LOXL2 (lysyl oxidase like 2)
- MIIP (migration and invasion inhibitory protein)
- MVB12B (multivesicular body subunit 12B)
- MYO10 (myosin X)
- NEU2 (neuraminidase 2)
- NR0B2 (nuclear receptor subfamily 0 group B member 2)
- NRP1 (neuropilin 1)
- OAT (ornithine aminotransferase)
- OPTN (optineurin)
- PIGF (phosphatidylinositol glycan anchor biosynthesis class F)
- PPFIBP2 (PPFIB scaffold protein 2)
- PPIA (peptidylprolyl isomerase A)
- PPM1G (protein phosphatase, Mg2+/Mn2+ dependent 1G)
- PRDM5 (PR/SET domain 5)
- PRPF4 (pre-mRNA splicing tri-snRNP complex factor PRPF4)
- PRUNE1 (prune exopolyphosphatase 1)
- PTPRJ (protein tyrosine phosphatase receptor type J)
- RNF34 (ring finger protein 34)
- SHTN1 (shootin 1)
- SPDL1 (spindle apparatus coiled-coil protein 1)
- TM9SF1 (transmembrane 9 superfamily member 1)
- TRAM2 (translocation associated membrane protein 2)
- UBAP2L (ubiquitin associated protein 2 like)

Down-regulated or lower (31):
- AAK1 (AP2 associated kinase 1)
- ADGRB3 (adhesion G protein-coupled receptor B3)
- ADM (adrenomedullin)
- AKR1C1 (aldo-keto reductase family 1 member C1)
- AMZ2 (archaelysin family metallopeptidase 2)
- ANKRD36BP2 (ankyrin repeat domain 36B pseudogene 2)
- ARL3 (ARF like GTPase 3)
- ARMH3 (armadillo like helical domain containing 3)
- ARPP19 (cAMP regulated phosphoprotein 19)
- ATP2B1 (ATPase plasma membrane Ca2+ transporting 1)
- B3GALT4 (beta-1,3-galactosyltransferase 4)
- BAIAP3 (BAI1 associated protein 3)
- BTBD7 (BTB domain containing 7)
- C2CD2 (C2 calcium dependent domain containing 2)
- CAPNS1 (calpain small subunit 1)
- CAPRIN1 (cell cycle associated protein 1)
- CAPRIN2 (caprin family member 2)
- CASP6 (caspase 6)
- CCL19 (C-C motif chemokine ligand 19)
- CCR3 (C-C motif chemokine receptor 3)
- CCR9 (C-C motif chemokine receptor 9)
- CDC42 (cell division cycle 42)
- EIF1AX (eukaryotic translation initiation factor 1A X-linked)
- ESRP2 (epithelial splicing regulatory protein 2)
- GDI2 (GDP dissociation inhibitor 2)
- GOLPH3L (golgi phosphoprotein 3 like)
- HNRNPL (heterogeneous nuclear ribonucleoprotein L)
- PLXNA1 (plexin A1)
- PRKACA (protein kinase cAMP-activated catalytic subunit alpha)
- SBSPON (somatomedin B and thrombospondin type 1 domain containing)
- SIKE1 (suppressor of IKBKE 1)

Gene list: CPC006 SW948 6H-tamoxifen citrate-28.39
